CPC006 AGS 6H-at-mlpcn csc-006-10.0
Homo sapiens, Enrichr library LINCS L1000 Chem Pert

Set type: genes differentially expressed after treatment with a drug or compound
Resource: https://clue.io/

Up-regulated or higher (89):
- HIP1R (huntingtin interacting protein 1 related)
- CCL17 (C-C motif chemokine ligand 17)
- AKTIP (AKT interacting protein)
- PTPN1 (protein tyrosine phosphatase non-receptor type 1)
- ABCF2 (ATP binding cassette subfamily F member 2)
- AGPAT1 (1-acylglycerol-3-phosphate O-acyltransferase 1)
- SLC27A3 (solute carrier family 27 member 3)
- IGHM (immunoglobulin heavy constant mu)
- UBR7 (ubiquitin protein ligase E3 component n-recognin 7)
- BMP10 (bone morphogenetic protein 10)
- PIN1P1 (peptidylprolyl cis/trans isomerase, NIMA-interacting 1 pseudogene 1)
- IDE (insulin degrading enzyme)
- TBC1D1 (TBC1 domain family member 1)
- DOCK6 (dedicator of cytokinesis 6)
- CDC42EP4 (CDC42 effector protein 4)
- CYP51A1 (cytochrome P450 family 51 subfamily A member 1)
- PPIA (peptidylprolyl isomerase A)
- MPP3 (MAGUK p55 scaffold protein 3)
- WSB2 (WD repeat and SOCS box containing 2)
- MLEC (malectin)
- CCR1 (C-C motif chemokine receptor 1)
- EDEM1 (ER degradation enhancing alpha-mannosidase like protein 1)
- PTMA (prothymosin alpha)
- NPRL3 (NPR3 like, GATOR1 complex subunit)
- CPD (carboxypeptidase D)
- PPP1R17 (protein phosphatase 1 regulatory subunit 17)
- KIF18B (kinesin family member 18B)
- JUN (Jun proto-oncogene, AP-1 transcription factor subunit)
- GYG2 (glycogenin 2)
- KIAA0894
- IGLL1 (immunoglobulin lambda like polypeptide 1)
- CADM4 (cell adhesion molecule 4)
- PRKX (protein kinase cAMP-dependent X-linked catalytic subunit)
- REEP4 (receptor accessory protein 4)
- LSM14A (LSM14A mRNA processing body assembly factor)
- FBXO21 (F-box protein 21)
- TJP1 (tight junction protein 1)
- NOS2 (nitric oxide synthase 2)
- PLCE1 (phospholipase C epsilon 1)
- BTD (biotinidase)
- HEATR1 (HEAT repeat containing 1)
- ARIH1 (ariadne RBR E3 ubiquitin protein ligase 1)
- IL13RA1 (interleukin 13 receptor subunit alpha 1)
- MARS1 (methionyl-tRNA synthetase 1)
- ANGEL2 (angel homolog 2)
- EXT1 (exostosin glycosyltransferase 1)
- DECR2 (2,4-dienoyl-CoA reductase 2)
- IGF1R (insulin like growth factor 1 receptor)
- CEP76 (centrosomal protein 76)
- NPEPL1 (aminopeptidase like 1)
- KATNA1 (katanin catalytic subunit A1)
- CILP (cartilage intermediate layer protein)
- CHP2 (calcineurin like EF-hand protein 2)
- HTR3A (5-hydroxytryptamine receptor 3A)
- AQP7 (aquaporin 7)
- PKLR (pyruvate kinase L/R)
- DTX2 (deltex E3 ubiquitin ligase 2)
- DTNA (dystrobrevin alpha)
- ATF4 (activating transcription factor 4)
- TNFAIP8 (TNF alpha induced protein 8)
- HNRNPA3 (heterogeneous nuclear ribonucleoprotein A3)
- LMX1B (LIM homeobox transcription factor 1 beta)
- XPO7 (exportin 7)
- APBA1 (amyloid beta precursor protein binding family A member 1)
- POU4F2 (POU class 4 homeobox 2)
- GRK6 (G protein-coupled receptor kinase 6)
- RPA1 (replication protein A1)
- HAVCR1 (hepatitis A virus cellular receptor 1)
- CEP164 (centrosomal protein 164)
- IL16 (interleukin 16)
- PRX (periaxin)
- ADCY9 (adenylate cyclase 9)
- NUBP2 (NUBP iron-sulfur cluster assembly factor 2, cytosolic)
- PPFIBP2 (PPFIB scaffold protein 2)
- HAB1
- CD80 (CD80 molecule)
- EYA2 (EYA transcriptional coactivator and phosphatase 2)
- RREB1 (ras responsive element binding protein 1)
- SRCAP (Snf2 related CREBBP activator protein)
- GUF1 (GTP binding elongation factor GUF1)
- WNT7A (Wnt family member 7A)
- RPAP1 (RNA polymerase II associated protein 1)
- ABCC5 (ATP binding cassette subfamily C member 5)
- KCTD14 (potassium channel tetramerization domain containing 14)
- COL4A3 (collagen type IV alpha 3 chain)
- ACAA2 (acetyl-CoA acyltransferase 2)
- WASHC3 (WASH complex subunit 3)
- TANC2 (tetratricopeptide repeat, ankyrin repeat and coiled-coil containing 2)
- NOTCH2 (notch receptor 2)

Down-regulated or lower (63):
ACSL5, AMPD2, AMZ2, ARHGAP25, ARRB2, ASGR2, ATF7IP, ATP6V1C1, ATPAF2, BATF, BHMT2, BMP3, CACNB1, CACYBP, CALM1, CAPNS1, CASP10, CBFA2T2, CCDC15, CCNB1, CHD7, DCUN1D4, DDR2, DDX17, DENR,
DEPDC5, DHRS2, DSG2, DUT, EML3, G6PC2, GABRR2, GFAP, GINS2, GNAI2, H4C4, HADHA, HCG4, HDLBP, HFE, HNF4A, HNRNPF, KRTAP9-9, LARP1, LINC00115, MTCL1, MVB12B, MYDGF, NMT1, NRF1,
NUDT7, OXA1L, PAX8, PMVK, RAP2A, TBPL1, TNFRSF4, ZNF783, ZNF79, ZNF862, ZNF91, ZNHIT2, ZNHIT6
